Organism: Homo sapiens
Source: Enrichr library Proteomics Drug Atlas 2023
Set type: proteins whose abundance changes after treatment with a compound
Resource: https://www.nature.com/articles/s41587-022-01539-0

Up-regulated or higher (146):
- WDR20 (WD repeat domain 20)
- XPA (XPA, DNA damage recognition and repair factor)
- SCD (stearoyl-CoA desaturase)
- UQCRH (ubiquinol-cytochrome c reductase hinge protein)
- RAD23B (RAD23 nucleotide excision repair protein B)
- NES (nestin)
- POLR1D (RNA polymerase I and III subunit D)
- SP100 (SP100 nuclear body protein)
- RTN4RL2 (reticulon 4 receptor like 2)
- NFYB (nuclear transcription factor Y subunit beta)
- NUCB2 (nucleobindin 2)
- MTPN (myotrophin)
- FDX1 (ferredoxin 1)
- H1-5 (H1.5 linker histone, cluster member)
- NUCB1 (nucleobindin 1)
- EIF3K (eukaryotic translation initiation factor 3 subunit K)
- ADAM19 (ADAM metallopeptidase domain 19)
- XTBD1 (XRN2 binding domain containing 1)
- POF1B (POF1B actin binding protein)
- LRRC20 (leucine rich repeat containing 20)
- GINS4 (GINS complex subunit 4)
- NMU (neuromedin U)
- BCAS2 (BCAS2 pre-mRNA processing factor)
- HAUS7 (HAUS augmin like complex subunit 7)
- NME3 (NME/NM23 nucleoside diphosphate kinase 3)
- TRAPPC2 (trafficking protein particle complex subunit 2)
- TEDC1 (tubulin epsilon and delta complex 1)
- COMMD8 (COMM domain containing 8)
- CIAO2B (cytosolic iron-sulfur assembly component 2B)
- MOB3A (MOB kinase activator 3A)
- ODC1 (ornithine decarboxylase 1)
- H1-2 (H1.2 linker histone, cluster member)
- ATP6V0D1 (ATPase H+ transporting V0 subunit d1)
- CDCA7 (cell division cycle associated 7)
- SPC24 (SPC24 component of NDC80 kinetochore complex)
- SAPCD2 (suppressor APC domain containing 2)
- S100A14 (S100 calcium binding protein A14)
- CSTF2 (cleavage stimulation factor subunit 2)
- PPP1R15B (protein phosphatase 1 regulatory subunit 15B)
- DCTN2 (dynactin subunit 2)
- DCAF16 (DDB1 and CUL4 associated factor 16)
- UBL7 (ubiquitin like 7)
- SARAF (store-operated calcium entry associated regulatory factor)
- ATP5F1D (ATP synthase F1 subunit delta)
- FBXL17 (F-box and leucine rich repeat protein 17)
- SBSN (suprabasin)
- MYL6 (myosin light chain 6)
- PIP (prolactin induced protein)
- HMGA1 (high mobility group AT-hook 1)
- ELOC (elongin C)
- GON7 (GON7 subunit of KEOPS complex)
- DESI2 (desumoylating isopeptidase 2)
- AEN (apoptosis enhancing nuclease)
- FBXO41 (F-box protein 41)
- CHST3 (carbohydrate sulfotransferase 3)
- SYAP1 (synapse associated protein 1)
- SKP1 (S-phase kinase associated protein 1)
- ANTKMT (adenine nucleotide translocase lysine methyltransferase)
- H1-3 (H1.3 linker histone, cluster member)
- RPE (ribulose-5-phosphate-3-epimerase)
- FOXC1 (forkhead box C1)
- EGR1 (early growth response 1)
- H1-0 (H1.0 linker histone)
- ZNF217 (zinc finger protein 217)
- COPZ1 (coat protein complex I subunit zeta 1)
- LGALS1 (galectin 1)
- ZNF888 (zinc finger protein 888)
- SIRPA (signal regulatory protein alpha)
- DCLRE1C (DNA cross-link repair 1C)
- CDC6 (cell division cycle 6)
- NFE2L3 (NFE2 like bZIP transcription factor 3)
- STX10 (syntaxin 10)
- NOP53 (NOP53 ribosome biogenesis factor)
- CLDN3 (claudin 3)
- ATXN2 (ataxin 2)
- SGTA (small glutamine rich tetratricopeptide repeat co-chaperone alpha)
- LRRC7 (leucine rich repeat containing 7)
- ELOB (elongin B)
- PKP2 (plakophilin 2)
- FAU (FAU ubiquitin like and ribosomal protein S30 fusion)
- WNT16 (Wnt family member 16)
- NOVA2 (NOVA alternative splicing regulator 2)
- ATXN7L3B (ataxin 7 like 3B)
- POLR2J (RNA polymerase II subunit J)
- RPL10 (ribosomal protein L10)
- IVNS1ABP (influenza virus NS1A binding protein)
- TPM2 (tropomyosin 2)
- MID1IP1 (MID1 interacting protein 1)
- PEA15 (proliferation and apoptosis adaptor protein 15)
- H1-4 (H1.4 linker histone, cluster member)
- PSRC1 (proline and serine rich coiled-coil 1)
- INPP5J (inositol polyphosphate-5-phosphatase J)
- PFDN4 (prefoldin subunit 4)
- COMMD3 (COMM domain containing 3)
- CCSAP (centriole, cilia and spindle associated protein)
- NDUFAF3 (NADH:ubiquinone oxidoreductase complex assembly factor 3)
- PCLAF (PCNA clamp associated factor)
- FAM135A (family with sequence similarity 135 member A)
- FAM177A1 (family with sequence similarity 177 member A1)
- SP3 (Sp3 transcription factor)
- HERPUD1 (homocysteine inducible ER protein with ubiquitin like domain 1)
- CASP8AP2 (caspase 8 associated protein 2)
- GCSH (glycine cleavage system protein H)
- ARL2BP (ARF like GTPase 2 binding protein)
- NUP62 (nucleoporin 62)
- KRT222 (keratin 222)
- SMAD2 (SMAD family member 2)
- TRIR (telomerase RNA component interacting RNase)
- DNAL4 (dynein axonemal light chain 4)
- ZCCHC2 (zinc finger CCHC-type containing 2)
- CUTA (cutA divalent cation tolerance homolog)
- NFU1 (NFU1 iron-sulfur cluster scaffold)
- RHOBTB3 (Rho related BTB domain containing 3)
- MT2A (metallothionein 2A)
- NEMP1 (nuclear envelope integral membrane protein 1)
- UCHL3 (ubiquitin C-terminal hydrolase L3)
- DNPEP (aspartyl aminopeptidase)
- NUTF2 (nuclear transport factor 2)
- CLTA (clathrin light chain A)
- TESC (tescalcin)
- MINDY4 (MINDY lysine 48 deubiquitinase 4)
- ZRANB1 (zinc finger RANBP2-type containing 1)
- DYNLL2 (dynein light chain LC8-type 2)
- ASF1B (anti-silencing function 1B histone chaperone)
- ODF2 (outer dense fiber of sperm tails 2)
- RNASEH2C (ribonuclease H2 subunit C)
- PBK (PDZ binding kinase)
- ERVMER34-1 (endogenous retrovirus group MER34 member 1, envelope)
- KNSTRN (kinetochore localized astrin (SPAG5) binding protein)
- RPLP1 (ribosomal protein lateral stalk subunit P1)
- PEX5 (peroxisomal biogenesis factor 5)
- UBQLN1 (ubiquilin 1)
- HMGCR (3-hydroxy-3-methylglutaryl-CoA reductase)
- GINS2 (GINS complex subunit 2)
- NABP1 (nucleic acid binding protein 1)
- CDC20 (cell division cycle 20)
- ATP6V1F (ATPase H+ transporting V1 subunit F)
- TOMM5 (translocase of outer mitochondrial membrane 5)
- UBQLN2 (ubiquilin 2)
- POLR2L (RNA polymerase II, I and III subunit L)
- PTTG1 (PTTG1 regulator of sister chromatid separation, securin)
- CCDC57 (coiled-coil domain containing 57)
- GLRX5 (glutaredoxin 5)
- SFI1 (SFI1 centrin binding protein)
- COPE (coat protein complex I subunit epsilon)
- NDUFA3 (NADH:ubiquinone oxidoreductase subunit A3)

Down-regulated or lower (142):
- ABHD18 (abhydrolase domain containing 18)
- MR1 (major histocompatibility complex, class I-related)
- CUL7 (cullin 7)
- AASS (aminoadipate-semialdehyde synthase)
- ABCC5 (ATP binding cassette subfamily C member 5)
- PLAAT3 (phospholipase A and acyltransferase 3)
- S100A16 (S100 calcium binding protein A16)
- STARD5 (StAR related lipid transfer domain containing 5)
- DAP (death associated protein)
- RCN1 (reticulocalbin 1)
- FAM114A1 (family with sequence similarity 114 member A1)
- FTH1 (ferritin heavy chain 1)
- PDCD6 (programmed cell death 6)
- ASS1 (argininosuccinate synthase 1)
- TAB3 (TGF-beta activated kinase 1 (MAP3K7) binding protein 3)
- COA7 (cytochrome c oxidase assembly factor 7)
- ALDH1L1 (aldehyde dehydrogenase 1 family member L1)
- NAA38 (N-alpha-acetyltransferase 38, NatC auxiliary subunit)
- TP53 (tumor protein p53)
- ZNF22 (zinc finger protein 22)
- IKBKG (inhibitor of nuclear factor kappa B kinase regulatory subunit gamma)
- UBAC1 (UBA domain containing 1)
- TBX3 (T-box transcription factor 3)
- ABHD3 (abhydrolase domain containing 3, phospholipase)
- FN1 (fibronectin 1)
- STYX (serine/threonine/tyrosine interacting protein)
- LIFR (LIF receptor subunit alpha)
- FGFBP1 (fibroblast growth factor binding protein 1)
- TSSC4 (tumor suppressing subtransferable candidate 4)
- SGSH (N-sulfoglucosamine sulfohydrolase)
- FGB (fibrinogen beta chain)
- ZYX (zyxin)
- SELENBP1 (selenium binding protein 1)
- KHSRP (KH-type splicing regulatory protein)
- ATOX1 (antioxidant 1 copper chaperone)
- SERINC5 (serine incorporator 5)
- CTHRC1 (collagen triple helix repeat containing 1)
- HAL (histidine ammonia-lyase)
- BAG3 (BAG cochaperone 3)
- CPS1 (carbamoyl-phosphate synthase 1)
- ATF3 (activating transcription factor 3)
- ALDH1L2 (aldehyde dehydrogenase 1 family member L2)
- SELENOK (selenoprotein K)
- EPS15L1 (epidermal growth factor receptor pathway substrate 15 like 1)
- ALDH1A1 (aldehyde dehydrogenase 1 family member A1)
- WTAP (WT1 associated protein)
- STMN1 (stathmin 1)
- ALDOB (aldolase, fructose-bisphosphate B)
- SUB1 (SUB1 regulator of transcription)
- SMPD1 (sphingomyelin phosphodiesterase 1)
- VSNL1 (visinin like 1)
- APOE (apolipoprotein E)
- PPP1R14C (protein phosphatase 1 regulatory inhibitor subunit 14C)
- CLK1 (CDC like kinase 1)
- PNPO (pyridoxamine 5'-phosphate oxidase)
- HACL1 (2-hydroxyacyl-CoA lyase 1)
- DGAT1 (diacylglycerol O-acyltransferase 1)
- VMA22 (vacuolar ATPase assembly factor VMA22)
- GDF15 (growth differentiation factor 15)
- DECR2 (2,4-dienoyl-CoA reductase 2)
- CYB5A (cytochrome b5 type A)
- F10 (coagulation factor X)
- TUBAL3 (tubulin alpha like 3)
- INHBA (inhibin subunit beta A)
- UQCRB (ubiquinol-cytochrome c reductase binding protein)
- TANK (TRAF family member associated NFKB activator)
- ADAP2 (ArfGAP with dual PH domains 2)
- CSTF2T (cleavage stimulation factor subunit 2 tau variant)
- FBP2 (fructose-bisphosphatase 2)
- NCS1 (neuronal calcium sensor 1)
- IGBP1 (immunoglobulin binding protein 1)
- HBA1 (hemoglobin subunit alpha 1)
- FADS3 (fatty acid desaturase 3)
- TMEM14C (transmembrane protein 14C)
- VTA1 (vesicle trafficking 1)
- RNASET2 (ribonuclease T2)
- ABTB1 (ankyrin repeat and BTB domain containing 1)
- PAH (phenylalanine hydroxylase)
- APOBEC3D (apolipoprotein B mRNA editing enzyme catalytic subunit 3D)
- LAMTOR4 (late endosomal/lysosomal adaptor, MAPK and MTOR activator 4)
- MTRES1 (mitochondrial transcription rescue factor 1)
- TBCA (tubulin folding cofactor A)
- NR4A2 (nuclear receptor subfamily 4 group A member 2)
- CEBPZOS (CEBPZ opposite strand)
- ZNF37A (zinc finger protein 37A)
- RNF13 (ring finger protein 13)
- TIMP3 (TIMP metallopeptidase inhibitor 3)
- PDCD4 (programmed cell death 4)
- MED4 (mediator complex subunit 4)
- TCP11L1 (t-complex 11 like 1)
- TPP1 (tripeptidyl peptidase 1)
- TOR1AIP2 (torsin 1A interacting protein 2)
- RAB37 (RAB37, member RAS oncogene family)
- BHMT (betaine--homocysteine S-methyltransferase)
- CTH (cystathionine gamma-lyase)
- DMGDH (dimethylglycine dehydrogenase)
- F5 (coagulation factor V)
- ZNF503 (zinc finger protein 503)
- SIAH1 (siah E3 ubiquitin protein ligase 1)
- RAB5B (RAB5B, member RAS oncogene family)
- ALDH8A1 (aldehyde dehydrogenase 8 family member A1)
- GSTA1 (glutathione S-transferase alpha 1)
- ITPKC (inositol-trisphosphate 3-kinase C)
- CDKN1B (cyclin dependent kinase inhibitor 1B)
- RPL26 (ribosomal protein L26)
- TST (thiosulfate sulfurtransferase)
- MSLN (mesothelin)
- VAMP3 (vesicle associated membrane protein 3)
- TTLL4 (tubulin tyrosine ligase like 4)
- ABCC3 (ATP binding cassette subfamily C member 3)
- COA6 (cytochrome c oxidase assembly factor 6)
- PPP1R11 (protein phosphatase 1 regulatory inhibitor subunit 11)
- METTL8 (methyltransferase 8, tRNA N3-cytidine)
- PSME1 (proteasome activator subunit 1)
- PC (pyruvate carboxylase)
- PRG4 (proteoglycan 4)
- CNNM1 (cyclin and CBS domain divalent metal cation transport mediator 1)
- DIPK1B (divergent protein kinase domain 1B)
- PHLDB3 (pleckstrin homology like domain family B member 3)
- HSPA8 (heat shock protein family A (Hsp70) member 8)
- PDGFRL (platelet derived growth factor receptor like)
- PDCD5 (programmed cell death 5)
- OSTF1 (osteoclast stimulating factor 1)
- MED30 (mediator complex subunit 30)
- SF3B4 (splicing factor 3b subunit 4)
- SLC9B2 (solute carrier family 9 member B2)
- KDELR1 (KDEL endoplasmic reticulum protein retention receptor 1)
- MED22 (mediator complex subunit 22)
- TNFSF9 (TNF superfamily member 9)
- TRIP11 (thyroid hormone receptor interactor 11)
- UBE2F (ubiquitin conjugating enzyme E2 F (putative))
- MED8 (mediator complex subunit 8)
- MIB2 (MIB E3 ubiquitin protein ligase 2)
- HPCAL1 (hippocalcin like 1)
- SARDH (sarcosine dehydrogenase)
- MAT1A (methionine adenosyltransferase 1A)
- PXN (paxillin)
- MDM2 (MDM2 proto-oncogene)
- PCNX1 (pecanex 1)
- CNBP (CCHC-type zinc finger nucleic acid binding protein)
- NR4A1 (nuclear receptor subfamily 4 group A member 1)
- DPYD (dihydropyrimidine dehydrogenase)

Gene set: Zaltoprofen
